Sulfatinib_COLO 205
Homo sapiens, Harmonizome dataset Tahoe Therapeutics Tahoe 100M Perturbation Atlas

Sulfatinib perturbation in COLO 205 cell line (Tahoe Therapeutics)

Set type: drug perturbation
Association: gene-drug perturbation associations by differential expression of gene following drug perturbation
Measurement: gene expression by RNA-seq

Increased expression (100):
BTBD9 MBNL2 FNDC3B GMDS CHST11 PHF3 ARHGAP26 DNAJC15 STK39 TRIO SYNE2 PRKCA GOLGB1 UBAC2 MGAT5 RAD51B FNIP1 BCLAF1 IGF1R SNTB1 GBE1 RBM26 MYH9 ABHD2 NPSR1
UTY PRELID2 STS MCTP2 RABGAP1L SORBS1 KIF16B MSI2 SAMD4A SPATA13 DSCAM NCOA2 ARHGEF38 PCCA ANKRD10 SMAD3 CANX NKD1 PTEN FAT1 TBL1XR1 HCN1 IFNGR1 MYO10 LRBA
MLPH CYP3A5 ATXN1 ATP11A AGAP1 PTK2 PUM2 COG6 TAS2R14 CDC42BPA EGLN3 MECOM USP53 TBC1D22A PHC3 HDAC4 LCORL ZMYM2 PARP14 OGT GRIN2B ARHGAP32 KDM4C ZNF148 NAALADL2
LPP DSCAML1 BICRAL AFF1 SRSF1 TMEM39A MBD5 SYNGAP1 MAML2 SLC22A23 SEC24D FNDC3A KDM6A CLTC GSK3B ZNRF3 SAMD12 NUMB HELZ CCDC146 AUH ZFC3H1 COPA MAGI3 ALPK1

Decreased expression (100):
B2M, TPT1, GAPDH, LCN2, HLA-B, IFI6, FTL, RPS6, RPL35A, HSP90B1, TMSB10, RPLP1, PTMA, EGR1, MT2A, RPL23, EIF1, IFI27, RPS19, S100A10, RPL12, C6orf132, RPS8, PERP, PKM,
HLA-C, RPL19, LOC102724023, ELF3, RPL34, RPL11, NDRG1, SLC38A1, MYO1E, HLA-A, RPL26, RPL37, RPL37A, LOC112694756, RPS27, PABPC1, RPL31, RPLP0, CSTB, RPL28, ACTG1, GPRC5A, RPS3, RPS24, DSTN,
MT1X, ARL6IP1, RPS13, IFITM3, RPL38, RPLP2, H3-3B, ANXA2, S100A9, RPL18, CST3, RPS23, S100A6, RPS29, AREG, RPS11, RPL30, RPS20, HLA-E, YWHAZ, UQCRB, HSP90AA1, RPS14, CLDN4, ENO1,
SERPINB1, RPS27A, GNAS, RPL32, RPL8, ISG15, RPS25, HMGB1, S100P, VDAC1, RPL36A, RPS12, RPS17, KLF6, RPL35, TPI1, RRBP1, RPS16, POMP, IRF1, CALR, WSB1, RPL9, TMC5, CALM2
